Gene set: LJP006 MCF7 24H-CHIR-99021-10
Species: Homo sapiens
Database: Enrichr library LINCS L1000 Chem Pert
Set type: genes differentially expressed after treatment with a drug or compound
Resource: https://clue.io/

Up-regulated or higher (21):
BHLHE40 CCNB1IP1 CCND2 CXCL14 DCTD GADD45A GPNMB IL1R2 L1CAM NPM1 NRCAM PCDH9 PHGDH PIP4K2B PRSS23 SCYL3 SDC1 SLPI TIPARP WASHC4 ZDHHC11

Down-regulated or lower (52):
- BAG3 (BAG cochaperone 3)
- OAT (ornithine aminotransferase)
- ADRB2 (adrenoceptor beta 2)
- ST6GALNAC2 (ST6 N-acetylgalactosaminide alpha-2,6-sialyltransferase 2)
- PRKAR2B (protein kinase cAMP-dependent type II regulatory subunit beta)
- MMP9 (matrix metallopeptidase 9)
- ISOC1 (isochorismatase domain containing 1)
- KLF2 (KLF transcription factor 2)
- TMSB15A (thymosin beta 15A)
- PXDN (peroxidasin)
- JADE2 (jade family PHD finger 2)
- SATB1 (SATB homeobox 1)
- ALDH6A1 (aldehyde dehydrogenase 6 family member A1)
- CXCL2 (C-X-C motif chemokine ligand 2)
- FXYD3 (FXYD domain containing ion transport regulator 3)
- CILP (cartilage intermediate layer protein)
- TMEM47 (transmembrane protein 47)
- CCL19 (C-C motif chemokine ligand 19)
- ITM2A (integral membrane protein 2A)
- PTGER4 (prostaglandin E receptor 4)
- HPGD (15-hydroxyprostaglandin dehydrogenase)
- CITED2 (Cbp/p300 interacting transactivator with ED-rich tail 2)
- MB (myoglobin)
- CD36 (CD36 molecule (CD36 blood group))
- SMAD3 (SMAD family member 3)
- ADIRF (adipogenesis regulatory factor)
- FCN1 (ficolin 1)
- DDX3Y (DEAD-box helicase 3 Y-linked)
- SLC44A4 (solute carrier family 44 member 4)
- MYBPC1 (myosin binding protein C1)
- BCL6 (BCL6 transcription repressor)
- BCL2 (BCL2 apoptosis regulator)
- CYB5A (cytochrome b5 type A)
- DHRS2 (dehydrogenase/reductase 2)
- CDKN2C (cyclin dependent kinase inhibitor 2C)
- KLF4 (KLF transcription factor 4)
- CAPN1 (calpain 1)
- SPDEF (SAM pointed domain containing ETS transcription factor)
- GHR (growth hormone receptor)
- LOXL1 (lysyl oxidase like 1)
- CEACAM6 (CEA cell adhesion molecule 6)
- ID4 (inhibitor of DNA binding 4)
- COBL (cordon-bleu WH2 repeat protein)
- RPS4Y1 (ribosomal protein S4 Y-linked 1)
- ENPP1 (ectonucleotide pyrophosphatase/phosphodiesterase 1)
- FBP1 (fructose-bisphosphatase 1)
- KDM5D (lysine demethylase 5D)
- FSTL1 (follistatin like 1)
- TFF1 (trefoil factor 1)
- LYZ (lysozyme)
- ADH1B (alcohol dehydrogenase 1B (class I), beta polypeptide)
- G0S2 (G0/G1 switch 2)
